Gene set: PTCD3
Species: Homo sapiens
Database: Harmonizome dataset CM4AI KOLF21J CRISPRi Gene Perturbation Atlas
Description: pentatricopeptide repeat domain 3.  (NCBI Entrez Gene Database, 55037)
Set type: gene perturbation
Association: gene-gene perturbation associations by differential expression of gene A following perturbation of gene B
Measurement: gene expression by RNA-seq

Increased expression (241):
SLC5A4 RIPK4 FRMPD2 GMPPB SH3RF3 COL28A1 AKR1C1 NRIP2 RUNDC3B RFX8 E2F2 OR2A5 MYO1A HASPIN TMC5 DDIT3 RNF34 GUCY1B1 MAFA EPOP SCGN CDH9 ECSCR CDNF TNK1
ZNF32 PEAR1 FRMD1 TXNDC9 NANOS1 MS4A4E CTRC ZNF554 DGKG ADGRE5 BLOC1S3 WDR82 SERPINA12 SYBU PTAFR VSTM2L HEPHL1 RFX6 TMEM200C B3GNT9 SLC37A2 PRDM16 BMP4 SOX10 TUSC1
NUDT10 RPH3A HBA1 NPSR1 ASB16 MED17 SLC10A5 CA3 SLC22A4 KCNIP3 GPA33 LINC02798 ZNF222 GSG1L GTF2IRD2 NUP37 TMEM196 MYPN LEKR1 SYT15 TMEM114 LGSN CNNM1 RAG2 OTOF
C20orf204 SMIM43 DNAAF6 C1QTNF12 SLC66A1 CBLIF NSG2 LOC122539214 NPIPA6 H1-1 GDF3 ABHD15 MPPED1 PCDHB11 OAS3 SLC35D3 EFHB ZNF597 P2RY2 AKAP5 FAM32A FOLR1 ZACN LCAT CD48
FAM178B C6orf118 ADGRB1 CCNT1 GHRHR LEF1 KCNAB1 C1orf162 STYK1 TMCO2 HEMK1 PROKR1 SRRM5 NPFFR1 MRAP HSD17B2 RANBP3L MUC19 DCDC2B PROK2 ZNF599 PTPN22 SLCO2B1 ABCB5 ABTB1
MEGF10-DT RHPN1 RAP1GAP TCEANC SIT1 EFCAB8 UBQLN3 ESYT3 C2orf66 MAP3K13 INHA FBP2 LMNTD2 TAPBPL LOXHD1 ANAPC2 ITGAV RAPGEF3 NOTCH4 DAGLA C11orf42 GPRC6A RSPH9 PDE11A CCDC170
IFI35 PLCD4 COL9A2 TPPP2 SCNN1B SIGLEC15 FOXP4 B4GALNT1 PRPH2 OTOP2 FCHSD1 CHIC2 BCL2L10 UPK1A TSNAXIP1 FAM161B MSANTD1 OR10G3 HTR4 MFNG KCNH3 TRPM6 LAMP3 PEX11A ACKR3
LIMS2 FRS3 CASR ANGPTL4 SERPINC1 CCDC83 SCIN OR52A1 CCR10 PSD4 DCST2 TFCP2L1 TRAF1 CHRDL1 TMEM88 EFEMP2 PLA2G4A SMIM22 CLPP G0S2 DCAF12L2 OR9Q1 DCAF12L1 HS3ST2 DOC2B
BANK1 GABRD FNDC1 PRSS12 HERC2 LHFPL6 CDC5L NDUFB3 STX1A RBM15 SUCLG2 PIAS2 STPG4 TCEA3 IL23A DYNLT2 LCLAT1 PNMA8C NT5E GABRA2 PAK2 AP5S1 NTHL1 TMEM61 GSTM2
PDLIM3 BBC3 IPO7 HIPK2 TICRR SWAP70 SLC7A6 RPL39 TTI1 DCAKD KCTD5 BBS9 TOGARAM1 SUZ12 DNAAF9 MARK3

Decreased expression (136):
RNF212 HERPUD1 C8orf76 GLRX2 RFNG MZF1 NEURL1B TWF2 WDR17 TAF13 DISP1 RAD51D CLPTM1L COPS4 USH2A CACNA2D1 CNTROB DBNL CHD3 FGF19 ABCA3 EZH2 EXOC3 VRK1 POLR3F
CCDC85C FAM241A ZNF329 ATP9A TMEM59L GNPDA2 GPSM3 SHROOM2 LIN9 RNF216 INPPL1 HLA-DPB1 MLST8 UPF2 PDPK1 QPCTL SIRT5 ALDOC PHRF1 GRIP1 PRCC MT1X LGI4 ZNF611 ZNF737
KIFC3 ATP2C2 C19orf12 RFXANK AGAP6 TSPYL5 BCAT1 ZSCAN5A ACOT11 GPR137 IKBKE RBM47 TRIM3 PPFIA1 C1GALT1C1 ARHGAP33 EPOR ATP10A TMEM169 REPIN1 FAAP24 TC2N GCNA SLC35E4 TMEM214
ZNF226 PHLDB3 ATN1 SLC38A5 SLC17A7 SEPTIN1 H4C6 KLF11 SRPX CASTOR1 IL15 SAPCD2 CAPN12 C3orf62 ZNF57 SRCIN1 PGLYRP1 HPS6 PBLD FAH CHD9NB MAF GPSM1 SAXO1 SLC4A11
TMEM144 NAT14 BSN AQP5 GCC1 CCNE2 TP53BP2 NLRC4 DPY19L2 PWWP2B ACBD4 ECHDC2 ALDH1L2 LIG4 PAQR4 ERAL1 JAKMIP3 SLCO4C1 FAM156A PTGES3L GSTM4 PCDHGA6 PPP1R1B PROSER2 TMEM240
WFDC8 HYKK SYDE1 FRMD8 ADCK1 APOOL ATAD1 ESPN CD151 NDUFA2 SNRNP200
